Organism: Homo sapiens
Source: Enrichr library LINCS L1000 Chem Pert Consensus Sigs
Set type: genes differentially expressed after treatment with a drug or compound
Resource: https://maayanlab.cloud/sigcom-lincs/#/Download

Up-regulated or higher (245):
ABCB6, ABCC1, ABCC3, ABHD4, ACSL3, ADM, AK4, AKR1B10, AKR1C1, AKR1C2, AKR1C3, ALDH3A1, ANPEP, AP1S2, APOC1, AQP3, ARHGEF2, ASNS, ASS1, ASXL2, ATF3, ATF4, ATP2B1, BAG3, BBOX1,
BCAT1, BCL2L13, BHLHE41, BMP7, BNIP3, BTG1, C5AR1, CANX, CBS, CCNG2, CD163, CD55, CDH2, CDKN1A, CEBPB, CEBPG, CHAC1, CHI3L1, CHST2, CLDN10, CNIH1, COXFA4L2, CPVL, CREM, CTH,
CTSL, CX3CL1, CXCL5, CXCL6, CXCL8, CYP4F3, CYP51A1, DDIT3, DDIT4, DDX3Y, DLK1, DNAJB1, DNAJB9, DOK5, DSP, ECPAS, EIF1AY, EIF4EBP1, EIF5, EIF5A, ENO2, EPHB6, EPN2, EPS8, ERP44,
FBN2, FEM1C, FGR, FKBP11, FKBP2, FNDC3A, FOXG1, FPR1, FSD1, FTH1, G6PD, GADD45A, GAREM1, GATAD2A, GBE1, GCLM, GGH, GOLT1B, GPX2, GRB10, GREM1, GTPBP8, HERPUD1, HEY1, HILPDA,
HIRA, HK2, HMG20B, HMGA1, HMGCS1, HMOX1, HPCAL1, HPD, HS3ST3A1, HSPA13, HSPA1A, HSPA5, HSPA6, HSPA8, HSPH1, HTATIP2, HYOU1, IER5, IFRD1, IVNS1ABP, JMJD6, JUND, KCMF1, KCNJ2, KDM3A,
KDM5D, KEAP1, KYNU, LAPTM4A, MAFB, MAOB, MCFD2, MCOLN1, ME1, MLLT11, MS4A4A, MS4A6A, MSMO1, MT1M, MTHFD2, MXI1, MYC, NAMPT, NANS, NES, NEU1, NOTCH3, NPTX2, NRCAM, OPN3,
OXTR, P4HA1, PAN2, PCK2, PDGFC, PDLIM4, PELI1, PGD, PHGDH, PHLDA1, PI3, PIPOX, PIR, PLAAT1, PLD3, PLIN2, PLOD2, PPP1R11, PPP1R26, PROM1, PSAP, PTDSS1, PTGS2, PTN, PTP4A1,
PTX3, RABGGTB, RAD23B, RARRES1, RIN3, RNASE6, RNMT, RORA, RPS4Y1, RRAGD, RRBP1, S100A12, S100A9, SARAF, SATB2, SDCBP, SEC24D, SEL1L3, SERPINE2, SHMT2, SLC1A4, SLC31A1, SLC38A1, SLC38A2, SLC39A14,
SLC3A2, SLC47A1, SLC6A14, SLC6A8, SLC7A1, SLC7A11, SLC7A5, SLIT1, SNX10, SPP1, SQSTM1, SRPRA, ST3GAL1, STC1, STC2, TAC1, TFPI, TKT, TLK2, TLR4, TMEM158, TMEM176A, TMEM176B, TMEM45A, TNC,
TNFAIP6, TPBG, TPP1, TRIB2, TRIB3, TRIM29, TSC22D1, TSC22D3, TUBB2B, TWIST1, TXN, TXNRD1, UCHL1, UGDH, VAT1, VEGFA, VTCN1, XBP1, XPOT, ZNF189

Down-regulated or lower (246):
ABCA8, ACTA2, ADGRG6, ADH1B, ADIRF, AGR2, AGT, ALDH1A3, ANOS1, ANXA3, APOD, ARHGAP29, ARHGAP6, ARHGDIB, ARL3, ARPC1A, ASCL1, BANK1, BLNK, BMP2, C7, CALD1, CAPZA1, CCL19, CCNA2,
CCNB1, CCNB2, CCNE2, CCNF, CCP110, CD19, CDC20, CDC25B, CDH1, CDK1, CETN2, CFAP298, CHCHD7, CHRDL1, CILP, CKB, COL3A1, COL4A3, COL4A5, COL4A6, COL5A1, COL5A2, CORO1A, COX7A1, CPA3,
CRIP1, CST7, CXCL13, CYCS, CYP4B1, DCN, DES, DLGAP5, DPT, DPYSL3, EDNRA, EFEMP1, EFHD1, ENPP2, EPHA3, ESR1, ESRP2, EXOSC7, EZR, FABP4, FABP5, FAM107A, FBLN1, FGFR3, FHL1,
FILIP1L, FIS1, FOXF1, FRZB, FUBP1, GBP1, GHR, GINS1, GINS2, GJA1, GOLM1, GPATCH8, GPSM2, GPX1, GRK5, GSTM3, GUCY1A1, HERC6, HES1, HLTF, HMGB2, HMGB3, HMMR, HPGD, HSPB8,
ID1, ID3, IDH2, IFI27, IFI44, IFI44L, IFI6, IFIT1, IFITM1, IFITM2, IFITM3, IFT25, IGF2BP3, IL13RA2, ISG15, ITGA6, JPT1, KIF20A, KIT, KRR1, KRT13, KRT19, LAMB1, LAMC1, LAMP3,
LGALS1, LGALS3BP, LIMA1, LRIG1, LRRC17, LUM, MALL, MATN2, MCM6, MECOM, MFAP4, MFAP5, MN1, MRPS7, MRTFB, MSMB, MTUS1, MX1, MXRA5, MYO5C, MYOF, MYRF, NAT1, NDNF, NDUFB1,
NEK2, NFATC3, NKG7, NKX2-1, NLRP2, NPY, NUDT4, NUP43, NUP85, NUSAP1, NUTF2, NXN, OAS1, OAS3, OGN, OLFML3, OSR2, PALLD, PAX5, PBX3, PCNA, PCP4, PDLIM3, PEBP1, PEG10,
PEX3, PLA1A, PLEK2, PLK1, PLN, PON3, PPM1H, PTCH1, PTGDS, PTGER3, PTGIS, PTTG1, PUDP, PVALB, RAB25, RASL12, RASSF2, RBBP7, RBX1, RCAN2, REEP1, RFTN1, RFWD3, RGS5, RHOBTB3,
RPS6KA1, SCGB2A1, SCNN1A, SELENOW, SERPINB9, SFRP4, SLC7A6, SMARCA1, SMC1A, SNRNP25, SOX11, SPARC, SPARCL1, SPINK1, SPINT2, SPON1, SPOP, SRC, SRI, SRPX, STAT1, STON1, TACSTD2, TARDBP, TCF21,
TCF4, TGFBR3, THOC2, TIMP3, TMC5, TMPO, TMPRSS2, TOP2A, TPM1, TPM2, TPPP3, TPX2, TTC39A, UBE2C, UBE2N, UPK1B, VAMP8, WASHC4, WNK1, ZBTB18, ZNF185

Set: Capsazepine
